CPC006 HCC15 6H-ku-0063794-10.0
Homo sapiens, Enrichr library LINCS L1000 Chem Pert

Set type: genes differentially expressed after treatment with a drug or compound
Resource: https://clue.io/

Up-regulated or higher (56):
MAPK1IP1L CHML IGHM ATP1B1 IPPK PAGR1 ZXDB ELP4 CACNG5 CCP110 CACNG4 ARID4B CA4 BET1 ANK1 TAPBPL ABI2 CA3 GYS1 DPT CA14 HK2 GABBR2 GABRA4 CCKBR
CAPN10 ANGEL2 PGGT1B GPER1 ATP2B3 ZXDC RAC2 CLIP1 CBLL1 NQO2 RAD50 CCNC ESR1 ZWINT POU5F1P4 KLHL27 TWF2 DBH HBB DIMT1 FRS2 ALDH4A1 GAPDH COPZ2 FAM13B
ZWILCH HK1 AOX1 TAX1BP1 MLEC CNOT7

Down-regulated or lower (54):
- ABHD6 (abhydrolase domain containing 6, acylglycerol lipase)
- ADCK2 (aarF domain containing kinase 2)
- ADCY2 (adenylate cyclase 2)
- AGRN (agrin)
- AMZ2 (archaelysin family metallopeptidase 2)
- APLNR (apelin receptor)
- APOA1 (apolipoprotein A1)
- APOOL (apolipoprotein O like)
- AREG (amphiregulin)
- ASS1 (argininosuccinate synthase 1)
- ATF6 (activating transcription factor 6)
- BCAT1 (branched chain amino acid transaminase 1)
- BCAT2 (branched chain amino acid transaminase 2)
- BTC (betacellulin)
- C6orf62 (chromosome 6 open reading frame 62)
- CBFA2T2 (CBFA2/RUNX1 partner transcriptional co-repressor 2)
- CCND3 (cyclin D3)
- CFLAR (CASP8 and FADD like apoptosis regulator)
- CHST3 (carbohydrate sulfotransferase 3)
- CIB2 (calcium and integrin binding family member 2)
- CPNE3 (copine 3)
- CPNE6 (copine 6)
- CPOX (coproporphyrinogen oxidase)
- CREBBP (CREB binding lysine acetyltransferase)
- CYLC1 (cylicin 1)
- DMP1 (dentin matrix acidic phosphoprotein 1)
- DNAJC4 (DnaJ heat shock protein family (Hsp40) member C4)
- DRAM1 (DNA damage regulated autophagy modulator 1)
- EED (embryonic ectoderm development)
- EPHX2 (epoxide hydrolase 2)
- ETF1 (eukaryotic translation termination factor 1)
- FAT1 (FAT atypical cadherin 1)
- FKBP4 (FKBP prolyl isomerase 4)
- GINS3 (GINS complex subunit 3)
- HEG1 (heart development protein with EGF like domains 1)
- HSPH1 (heat shock protein family H (Hsp110) member 1)
- IGFBP1 (insulin like growth factor binding protein 1)
- IGFBP2 (insulin like growth factor binding protein 2)
- IGHM (immunoglobulin heavy constant mu)
- IL1R1 (interleukin 1 receptor type 1)
- KLHL21 (kelch like family member 21)
- MAPK13 (mitogen-activated protein kinase 13)
- MELK (maternal embryonic leucine zipper kinase)
- NALF2 (NALCN channel auxiliary factor 2)
- NFIL3 (nuclear factor, interleukin 3 regulated)
- NRG1 (neuregulin 1)
- NTRK2 (neurotrophic receptor tyrosine kinase 2)
- OPLAH (5-oxoprolinase, ATP-hydrolysing)
- PDIA6 (protein disulfide isomerase family A member 6)
- PRB1 (proline rich protein BstNI subfamily 1)
- PTK2 (protein tyrosine kinase 2)
- RETREG2 (reticulophagy regulator family member 2)
- SQOR (sulfide quinone oxidoreductase)
- ZNF586 (zinc finger protein 586)
